Gene set: LJP005 HS578T 24H-PF-431396-3.33
Species: Homo sapiens
Database: Enrichr library LINCS L1000 Chem Pert
Set type: genes differentially expressed after treatment with a drug or compound
Resource: https://clue.io/

Up-regulated or higher (42):
TUSC3, MUC1, RPS11, ENPP2, CPE, CXADR, TXNIP, SLC26A2, FOLR1, KRT23, SPP1, PCP4, BNIP3, SLC5A3, SORL1, PDCD4, H2BC6, H2BC12, TGFB1, FNDC3B, RPL27A, MMP7, H2AC6, EIF2S3, SULT1A1,
SLC30A1, ITPR3, SERINC3, H2BC12L, TSPAN13, GOLGA8A, CEACAM6, ID1, OBSL1, ABCC5, LAMP5, NDRG1, CD58, H2BC5, AUTS2, RELN, NEFH

Down-regulated or lower (32):
TPSB2 MELK S100A7 GBP1 PARP2 EFEMP1 SERPINE1 TPSAB1 KIT RFC2 GATA3 GABRP MAFF FOSL1 CCL2 FOXG1 SLC5A6 PMM2 GINS2 C2CD5 RFTN1 MREG DKK1 FABP7 EDN1
MCM5 CD44 HLA-DQB1 DERA TNC GBP2 POLE2
